# 5-R-Rivaroxaban

Organism: Homo sapiens
Source: Harmonizome dataset DeepCoverMOA Drug Mechanisms of Action
Set type: drug perturbation
Association: gene-small molecule associations by differential expression of gene following small molecule perturbation
Measurement: protein expression by mass spectrometry

High expression (100):
- SBSN (suprabasin)
- PPTC7 (protein phosphatase targeting COQ7)
- IER2 (immediate early response 2)
- MACIR (macrophage immunometabolism regulator)
- DES (desmin)
- FBN3 (fibrillin 3)
- FAM117A (family with sequence similarity 117 member A)
- CCNE2 (cyclin E2)
- KMT2C (lysine methyltransferase 2C)
- AASDH (aminoadipate-semialdehyde dehydrogenase)
- ZSCAN25 (zinc finger and SCAN domain containing 25)
- DNAH12 (dynein axonemal heavy chain 12)
- TFAP2E (transcription factor AP-2 epsilon)
- SH2B3 (SH2B adaptor protein 3)
- LYST (lysosomal trafficking regulator)
- KIAA1210 (KIAA1210)
- TXNDC16 (thioredoxin domain containing 16)
- ZNF174 (zinc finger protein 174)
- GRHL1 (grainyhead like transcription factor 1)
- RNF4 (ring finger protein 4)
- ELOF1 (elongation factor 1)
- CCDC88A (coiled-coil and HOOK domain protein 88A)
- RAB40C (RAB40C, member RAS oncogene family)
- ADGRL1 (adhesion G protein-coupled receptor L1)
- NAA38 (N-alpha-acetyltransferase 38, NatC auxiliary subunit)
- TRAIP (TRAF interacting protein)
- VAMP8 (vesicle associated membrane protein 8)
- RARA (retinoic acid receptor alpha)
- AKTIP (AKT interacting protein)
- B4GALT2 (beta-1,4-galactosyltransferase 2)
- SDC1 (syndecan 1)
- TIGD5 (tigger transposable element derived 5)
- TIMM13 (translocase of inner mitochondrial membrane 13)
- RFNG (RFNG O-fucosylpeptide 3-beta-N-acetylglucosaminyltransferase)
- KIF1B (kinesin family member 1B)
- SYNE1 (spectrin repeat containing nuclear envelope protein 1)
- MTF1 (metal regulatory transcription factor 1)
- TRAK2 (trafficking kinesin protein 2)
- ISCA2 (iron-sulfur cluster assembly 2)
- SNRPF (small nuclear ribonucleoprotein polypeptide F)
- NRIP1 (nuclear receptor interacting protein 1)
- STON2 (stonin 2)
- PABPC1 (poly(A) binding protein cytoplasmic 1)
- SLC35B3 (solute carrier family 35 member B3)
- CYTH3 (cytohesin 3)
- PER2 (period circadian regulator 2)
- AMPD1 (adenosine monophosphate deaminase 1)
- ITPRIPL1 (ITPRIP like 1)
- LRIG3 (leucine rich repeats and immunoglobulin like domains 3)
- PDIA4 (protein disulfide isomerase family A member 4)
- TATDN2 (TatD DNase domain containing 2)
- SP4 (Sp4 transcription factor)
- IKZF5 (IKAROS family zinc finger 5)
- C6orf62 (chromosome 6 open reading frame 62)
- EPS15 (epidermal growth factor receptor pathway substrate 15)
- RGN (regucalcin)
- FAM133B (family with sequence similarity 133 member B)
- TRIM62 (tripartite motif containing 62)
- DTD2 (D-aminoacyl-tRNA deacylase 2)
- SPATA2 (spermatogenesis associated 2)
- SLC25A39 (solute carrier family 25 member 39)
- AUNIP (aurora kinase A and ninein interacting protein)
- TRNP1 (TMF1 regulated nuclear protein 1)
- JDP2 (Jun dimerization protein 2)
- BCL2L12 (BCL2 like 12)
- MINDY4 (MINDY lysine 48 deubiquitinase 4)
- DPY19L2 (dpy-19 like 2)
- MCOLN1 (mucolipin TRP cation channel 1)
- EFCAB14 (EF-hand calcium binding domain 14)
- ZNF724 (zinc finger protein 724)
- MBP (myelin basic protein)
- EAF2 (ELL associated factor 2)
- KLHL5 (kelch like family member 5)
- ALKBH5 (alkB homolog 5, RNA demethylase)
- RGS12 (regulator of G protein signaling 12)
- CCDC112 (coiled-coil domain containing 112)
- DDX11 (DEAD/H-box helicase 11)
- ZBTB43 (zinc finger and BTB domain containing 43)
- ZSCAN29 (zinc finger and SCAN domain containing 29)
- RIPK4 (receptor interacting serine/threonine kinase 4)
- ZMYM6 (zinc finger MYM-type containing 6)
- MSL3B (MSL complex subunit 3B)
- UBXN2B (UBX domain protein 2B)
- AXIN2 (axin 2)
- RBX1 (ring-box 1)
- PPP1R35 (protein phosphatase 1 regulatory subunit 35)
- PUM1 (pumilio RNA binding family member 1)
- USP19 (ubiquitin specific peptidase 19)
- MROH6 (maestro heat like repeat family member 6)
- HOXB9 (homeobox B9)
- RAB24 (RAB24, member RAS oncogene family)
- TIAM2 (TIAM Rac1 associated GEF 2)
- SOX13 (SRY-box transcription factor 13)
- HIVEP1 (HIVEP zinc finger 1)
- POLE3 (DNA polymerase epsilon 3, accessory subunit)
- LIMCH1 (LIM and calponin homology domains 1)
- AHI1 (Abelson helper integration site 1)
- NARF (nuclear prelamin A recognition factor)
- KIAA1143 (KIAA1143)
- CENATAC (centrosomal AT-AC splicing factor)

Low expression (100):
- CFAP57 (cilia and flagella associated protein 57)
- FAM219B (family with sequence similarity 219 member B)
- CCDC150 (coiled-coil domain containing 150)
- FBXO33 (F-box protein 33)
- CLTA (clathrin light chain A)
- CLN3 (CLN3 lysosomal/endosomal transmembrane protein, battenin)
- ZBTB7B (zinc finger and BTB domain containing 7B)
- HSPA14 (heat shock protein family A (Hsp70) member 14)
- FGFR1OP2 (FGFR1 oncogene partner 2)
- ZNF175 (zinc finger protein 175)
- NCOR1 (nuclear receptor corepressor 1)
- ZFTRAF1 (zinc finger TRAF-type and ring finger containing 1)
- PKM (pyruvate kinase M1/2)
- MFAP3 (microfibril associated protein 3)
- TMC4 (transmembrane channel like 4)
- PRKD3 (protein kinase D3)
- ZNF205 (zinc finger protein 205)
- PTPN18 (protein tyrosine phosphatase non-receptor type 18)
- CPLANE1 (ciliogenesis and planar polarity effector complex subunit 1)
- FAM241B (family with sequence similarity 241 member B)
- HLA-B (major histocompatibility complex, class I, B)
- NABP1 (nucleic acid binding protein 1)
- ARHGEF35 (Rho guanine nucleotide exchange factor 35)
- CALU (calumenin)
- ZMYM5 (zinc finger MYM-type containing 5)
- RABEP2 (rabaptin, RAB GTPase binding effector protein 2)
- DBI (diazepam binding inhibitor, acyl-CoA binding protein)
- BAG4 (BAG cochaperone 4)
- DDTL (D-dopachrome tautomerase like)
- ZFHX4 (zinc finger homeobox 4)
- KDM6B (lysine demethylase 6B)
- PEA15 (proliferation and apoptosis adaptor protein 15)
- UNC13D (unc-13 homolog D)
- ESYT2 (extended synaptotagmin 2)
- PDP2 (pyruvate dehydrogenase phosphatase catalytic subunit 2)
- ATOX1 (antioxidant 1 copper chaperone)
- HSBP1 (heat shock factor binding protein 1)
- TM7SF3 (transmembrane 7 superfamily member 3)
- RAD51D (RAD51 paralog D)
- KLK6 (kallikrein related peptidase 6)
- MXRA7 (matrix remodeling associated 7)
- PPP1R2B (PPP1R2 family member B)
- FGFBP1 (fibroblast growth factor binding protein 1)
- DOHH (deoxyhypusine hydroxylase)
- FBXW4 (F-box and WD repeat domain containing 4)
- PNPLA2 (patatin like domain 2, triacylglycerol lipase)
- RNF126 (ring finger protein 126)
- ZNF623 (zinc finger protein 623)
- NOTCH3 (notch receptor 3)
- CCAR2 (cell cycle and apoptosis regulator 2)
- ZNF564 (zinc finger protein 564)
- GDE1 (glycerophosphodiester phosphodiesterase 1)
- SOS2 (SOS Ras/Rho guanine nucleotide exchange factor 2)
- TMEM14C (transmembrane protein 14C)
- C2orf69 (chromosome 2 open reading frame 69)
- CTSB (cathepsin B)
- PRR14 (proline rich 14)
- ALG14 (ALG14 UDP-N-acetylglucosaminyltransferase subunit)
- ZNF675 (zinc finger protein 675)
- DZIP3 (DAZ interacting zinc finger protein 3)
- PGRMC1 (progesterone receptor membrane component 1)
- HMGN4 (high mobility group nucleosomal binding domain 4)
- ZNF714 (zinc finger protein 714)
- ADGRG1 (adhesion G protein-coupled receptor G1)
- MRPS18C (mitochondrial ribosomal protein S18C)
- ABCC9 (ATP binding cassette subfamily C member 9)
- KANK3 (KN motif and ankyrin repeat domains 3)
- FZD2 (frizzled class receptor 2)
- BNIP2 (BCL2 interacting protein 2)
- SMIM26 (small integral membrane protein 26)
- ALG10B (ALG10 alpha-1,2-glucosyltransferase B)
- SLC41A2 (solute carrier family 41 member 2)
- MT-ATP6 (mitochondrially encoded ATP synthase 6)
- MAP2 (microtubule associated protein 2)
- TMUB2 (transmembrane and ubiquitin like domain containing 2)
- TMSB10 (thymosin beta 10)
- MGMT (O-6-methylguanine-DNA methyltransferase)
- CILP2 (cartilage intermediate layer protein 2)
- ATP6V0A1 (ATPase H+ transporting V0 subunit a1)
- PRNP (prion protein (Kanno blood group))
- RIC1 (RIC1 partner of RAB6A GEF complex)
- PFDN1 (prefoldin subunit 1)
- SELENOF (selenoprotein F)
- FGGY (FGGY carbohydrate kinase domain containing)
- LSM5 (LSM5 homolog, U6 small nuclear RNA and mRNA degradation associated)
- DNAH2 (dynein axonemal heavy chain 2)
- GNAI2 (G protein subunit alpha i2)
- SLC38A2 (solute carrier family 38 member 2)
- NEDD8 (NEDD8 ubiquitin like modifier)
- CRAT (carnitine O-acetyltransferase)
- NIPA1 (NIPA magnesium transporter 1)
- PET100 (PET100 cytochrome c oxidase chaperone)
- HYPK (huntingtin interacting protein K)
- TPP1 (tripeptidyl peptidase 1)
- CAV2 (caveolin 2)
- CDIPT (CDP-diacylglycerol--inositol 3-phosphatidyltransferase)
- ACTBL2 (actin beta like 2)
- APOBEC3C (apolipoprotein B mRNA editing enzyme catalytic subunit 3C)
- ADCY5 (adenylate cyclase 5)
- CCNDBP1 (cyclin D1 binding protein 1)

Link: https://pubchem.ncbi.nlm.nih.gov/compound/11524901
